# CPC017 HEPG2 6H-BRD-A95445494-10.0

Organism: Homo sapiens
Source: Enrichr library LINCS L1000 Chem Pert
Set type: genes differentially expressed after treatment with a drug or compound
Resource: https://clue.io/

Up-regulated or higher (33):
KNL1, NFATC3, RAB3GAP2, CNDP2, LPAR2, ECHDC1, APOE, ERBB3, IFNA2, ATP6V0E1, DPY19L2P2, HIF1A, ZNF329, IGF2R, CFAP68, PWP1, TP53BP1, TAPT1, TM4SF1, CCN2, ACSBG1, FBXO11, CUL4B, ZKSCAN5, CNOT3,
SPDEF, PYGL, NISCH, NVL, HMBS, KNG1, XBP1, IFI44L

Down-regulated or lower (82):
- PKP1 (plakophilin 1)
- ATP6V0A2 (ATPase H+ transporting V0 subunit a2)
- ZNF93 (zinc finger protein 93)
- SPOCK3 (SPARC (osteonectin), cwcv and kazal like domains proteoglycan 3)
- TGFBR2 (transforming growth factor beta receptor 2)
- GM2A (ganglioside GM2 activator)
- GUF1 (GTP binding elongation factor GUF1)
- SUB1 (SUB1 regulator of transcription)
- ELN (elastin)
- DHDDS (dehydrodolichyl diphosphate synthase subunit)
- ACOX1 (acyl-CoA oxidase 1)
- HDC (histidine decarboxylase)
- ZZEF1 (zinc finger ZZ-type and EF-hand domain containing 1)
- RABEPK (Rab9 effector protein with kelch motifs)
- IQCH (IQ motif containing H)
- IDH2 (isocitrate dehydrogenase (NADP(+)) 2)
- ZRSR2 (zinc finger CCCH-type, RNA binding motif and serine/arginine rich 2)
- ASMT (acetylserotonin O-methyltransferase)
- NPHS2 (NPHS2 stomatin family member, podocin)
- FAT1 (FAT atypical cadherin 1)
- ATP2B1 (ATPase plasma membrane Ca2+ transporting 1)
- FUBP1 (far upstream element binding protein 1)
- COL8A1 (collagen type VIII alpha 1 chain)
- ZNF79 (zinc finger protein 79)
- SIRT5 (sirtuin 5)
- DCAF11 (DDB1 and CUL4 associated factor 11)
- ZPBP (zona pellucida binding protein)
- ACOT9 (acyl-CoA thioesterase 9)
- HEMK1 (HemK methyltransferase 1, mitochondrial release factors N(5)-glutamine)
- DKK3 (dickkopf Wnt signaling pathway inhibitor 3)
- LINC01565 (long independently transcribed non-coding RNA 1565)
- CLCNKB (chloride voltage-gated channel Kb)
- GATA3 (GATA binding protein 3)
- ZNHIT2 (zinc finger HIT-type containing 2)
- ZSCAN16 (zinc finger and SCAN domain containing 16)
- IFNW1 (interferon omega 1)
- TUBB2A (tubulin beta 2A class IIa)
- PSMC6 (proteasome 26S subunit, ATPase 6)
- SYDE1 (synapse defective Rho GTPase activating protein 1)
- IL12A (interleukin 12A)
- NALF2 (NALCN channel auxiliary factor 2)
- ATP2A3 (ATPase sarcoplasmic/endoplasmic reticulum Ca2+ transporting 3)
- RADX (RPA1 related single stranded DNA binding protein, X-linked)
- AOAH (acyloxyacyl hydrolase)
- ZNHIT1 (zinc finger HIT-type containing 1)
- ZNF783 (zinc finger protein 783)
- ZSCAN12 (zinc finger and SCAN domain containing 12)
- PTPN13 (protein tyrosine phosphatase non-receptor type 13)
- NPHS1 (NPHS1 adhesion molecule, nephrin)
- CD7 (CD7 molecule)
- PTGES (prostaglandin E synthase)
- TERF2IP (TERF2 interacting protein)
- DAP (death associated protein)
- CD55 (CD55 molecule (Cromer blood group))
- NPAS2 (neuronal PAS domain protein 2)
- TPGS2 (tubulin polyglutamylase complex subunit 2)
- COL4A1 (collagen type IV alpha 1 chain)
- ITGA8 (integrin subunit alpha 8)
- CFHR4 (complement factor H related 4)
- DTX2 (deltex E3 ubiquitin ligase 2)
- ZNF787 (zinc finger protein 787)
- DHRS2 (dehydrogenase/reductase 2)
- DPYD (dihydropyrimidine dehydrogenase)
- ARHGAP22 (Rho GTPase activating protein 22)
- RARB (retinoic acid receptor beta)
- TAF6 (TATA-box binding protein associated factor 6)
- ZNHIT6 (zinc finger HIT-type containing 6)
- AFF1 (ALF transcription elongation factor 1)
- DSCR4 (Down syndrome critical region 4)
- MSX1 (msh homeobox 1)
- ZYX (zyxin)
- DIAPH2-AS1 (DIAPH2 antisense RNA 1)
- ARHGAP19 (Rho GTPase activating protein 19)
- PRB1 (proline rich protein BstNI subfamily 1)
- ACO2 (aconitase 2)
- ZNHIT3 (zinc finger HIT-type containing 3)
- C6orf62 (chromosome 6 open reading frame 62)
- HHEX (hematopoietically expressed homeobox)
- PSPN (persephin)
- CAPN10 (calpain 10)
- CAV1 (caveolin 1)
- SNAPC5 (small nuclear RNA activating complex polypeptide 5)
